Organism: Homo sapiens
Source: Harmonizome dataset Carcinogenome Chemical Perturbation Carcinogenicity Signatures
Set type: small molecule perturbation
Association: gene-small molecule perturbation associations by differential expression of gene following small molecule perturbation
Measurement: gene expression by L1000 assay

Increased expression (1000):
COMP, RAP1GAP, FOXO4, MCOLN1, GAA, ALDOC, SKIC2, WFS1, PRAF2, PLA2G15, RMC1, TIMP2, DNM1, STXBP1, HMOX1, RBKS, TBC1D10C, PHKG2, PTPN1, LGMN, CASP9, H2BC21, ANO10, ST3GAL5, DYRK3,
RNASE7, NPC1, DHX16, CDPF1, FOS, CADM1, STAT1, ID2, DFFA, YIPF1, GMCL1, SENP2, FGFR4, TMEM50A, BNIP3L, PDE6D, GET1, NUCB2, TUBB2B, INSIG1, VPS8, HMG20B, ALAS1, ATF3, OCEL1,
SSBP2, USP20, MARCHF2, CDKN1C, ABCA7, TUBB4A, GALNS, GDI1, IGF2R, RBBP5, STAT3, TESK2, CCNA1, GABARAPL2, KCTD5, TKTL1, EGR1, POLD4, NFS1, SERPINE1, GNAI2, NIT1, MOSPD3, CYB5R3, CLBA1,
IFI6, VPS11, RING1, MAST3, NXPH4, CSRNP2, DNAJB1, RAB3A, SNTA1, TNFSF9, RRAGD, TRIM62, PIK3R4, VAT1, APBB3, PHF20L1, IGFBP3, CDK5, PIK3R3, ACAD10, WDTC1, NOSIP, AGBL5, RTF2, HBA1,
GCC1, PWWP3A, SPATA2L, SQSTM1, APOA4, GADD45B, CDK5RAP3, HLTF, OSBPL2, FAM117A, FIG4, IDUA, CTSA, EPHX1, YIPF3, FYN, CATSPER2, GOLGA7, SPG11, WDR19, MKNK1, CNPY4, SLC25A44, TCTN1, IZUMO4,
ADRA2C, FDXR, MAP1LC3B, ANKS1A, SDF2, GNG7, HPS5, AAMDC, WASHC5, ROGDI, BBLN, CALCOCO1, LDHC, CEMIP2, APLP1, DNAJB2, SDK2, KATNB1, CYB5R5, KIF3B, HABP4, SNIP1, VAV1, STX1A, CHKA,
PGPEP1, SPSB3, CHMP1B, CARMIL1, NFATC3, GRN, TOR1B, CLDND1, ATG2A, HSPA1A, ZNF331, RAD17, SLC8B1, TMEM59L, KLHL26, LRPAP1, MACO1, SMYD3, YBX2, STIMATE, SETD3, ELAVL3, SRP14, H2AC6, ASB6,
CBX7, ACTR5, CEP131, PDZD7, CTSF, TCFL5, MAGEB2, WIPI1, KLK1, GSDMB, CCDC28A, ASMTL, ABCG1, H1-2, TM7SF2, HERC1, KCTD17, CYP11B2, HECTD3, HDAC5, GALT, TTLL1, ZDHHC11B, CACNA2D2, TP53BP1,
AKR7A2, MAPK8IP2, SCPEP1, MEGF8, FBXO2, MYL9, ATG4B, SHARPIN, SIK2, GNS, GOLGB1, ARSA, TSHZ2, LCMT1, ADGRL1, SNAP23, RAB4B, PBXIP1, KIF3A, PLD3, APBB1, UBE4A, CLEC16A, WDR45B, DCUN1D2,
WHR1, POLG2, ZCCHC14, PTTG1IP, KLHL21, ISYNA1, EFHC1, BSDC1, TRAFD1, SERPINA5, OSBP, ZCWPW1, HSPA1B, DDX24, SNAP29, DGAT1, PLCG2, MAOB, TMEM53, SDC3, SLC6A16, DHRS2, ABHD6, DKKL1, GCDH,
MAP3K3, PI4KA, INHA, COG4, AMN, PPFIA3, CLTCL1, ABCF3, CEPT1, HECTD4, WHRN, RNF114, CTR9, CYP26B1, CALU, STX2, SNAI1, RAB11FIP1, MLF1, PARP6, NME5, RRAGC, LSM14B, NPHP4, MTMR14,
COLQ, CYP21A2, TEX2, CALCOCO2, ABCD1, DZANK1, CIB2, PPP1R16B, CEP72, SH3BP5, XYLT1, DOK7, MAGEA9B, LIN37, SSR3, KCTD13, PTPRT, TMUB2, RUBCN, PKIG, TXNL4B, TMEM41B, INTS11, NELFE, RUNX3,
HADHB, PEPD, PSENEN, DXO, LMTK1, MALT1, ARHGAP4, SDHA, NFKBIL1, SLC22A17, TXNRD1, INSR, FBLN2, NME7, IFT20, SIPA1L1, DNAH3, TK2, GLO1, XAB2, MAPRE3, SMU1, PPP1R13B, ZNF277, DDX27,
SLC25A4, ENAH, PFKFB3, CUTA, MXI1, WIPI2, GSTM4, TTLL3, NIPSNAP1, ZNF696, PORCN, PDK2, ACAD8, NDRG4, MAN1A1, ZNF224, PPP2R5B, RNF122, KIAA0040, TSC2, ASAP3, UNC5B, NR4A3, CDK11A, GSTA3,
EPPK1, PIGT, ULK1, METRN, NQO2, SAP25, CHMP5, CSPP1, PZP, ATXN2, TUFT1, TRIM23, SLC9A5, PPOX, SNED1, BEST1, ATMIN, HSD17B8, SEC22B, NGFR, ITIH5, ESS2, OTUD3, TRIM45, MICALL2,
CIRBP, BBS9, MSI1, IFT81, ALX3, DHX40, CEP104, SYN1, ZCCHC24, GSTM3, NPL, DLX2, PCBP3, MAPRE2, PFKFB2, HIP1R, MTOR, SMIM29, CRLF1, BCORL1, TCF15, GNL1, LYRM9, GAGE8, WIPF2,
CASP2, SAP130, NTRK1, EPB41L1, OPLAH, ITM2C, AKAP4, SEPHS2, ZC2HC1A, FOSB, TLE6, KLHDC10, SPATA2, CEMIP, PHC1, KCNMB4, CCL3L3, TCIM, CYB5R1, ARHGEF18, PRAME, KDM5A, GNAZ, ARFIP2, SFSWAP,
DNAAF11, CCDC92, VAMP7, KLHL24, SCCPDH, PLA2G6, SPTBN5, RASGRP2, CBX4, FNDC11, PNPLA2, SERPINI1, KLHDC4, NCALD, UAP1L1, RANBP10, KCNH2, SOCS4, FER, ADRA2B, CDK2AP2, CD3E, ADCYAP1, GNB5, LIN7B,
IRF7, NDRG1, JUND, ISG15, TMEM50B, ZNF212, PAOX, TOPBP1, PALM, DIABLO, TBC1D17, ELMO2, STX5, GSTA1, ARL3, SHC2, CYP17A1, SEMA3G, SMPD1, NAB2, DAAM2, ACKR3, POM121, MSH5, CRYZL1,
CKB, BICRA, PAPSS1, IL11RA, TRIM36, WDR47, ZNF446, MAN2B1, SYNDIG1, PCYOX1L, CRELD2, BUD31, STAT2, FASTKD5, SS18L1, RPS6KA2, AKAP3, KIF5C, ATP1B1, CNNM2, FAM8A1, ALDH6A1, INPP5K, SPINK2, GPR137B,
PMP22, ACLY, PSMD2, ELOB, FBXO42, POLR2J3, EXOC2, HPCAL4, KLHL27, JCAD, SLC7A9, ZFP36, UBE2L6, FGFR1, VAMP1, SHCBP1L, MPPED1, CRK, ODF2, SSTR3, GPX4, HSD3B2, CELF3, JARID2, RNF31,
LAMC3, TBX4, TAF4B, GM2A, ABHD8, ZNF79, TSPY2, C6orf89, SH3BP4, ABCC1, HMBOX1, KIAA0513, CDKL3, NCF2, MOCS1, NAA11, TCP11, PTPRS, DAB2, IFT27, NOCT, KIAA0319L, GTF2B, CLDN6, CCDC25,
TSNAXIP1, DMPK, SYP, ZNF778, CETN1, CSNK2B, BCL9, BPGM, SLC25A20, AMHR2, LZTR1, EP300, TAF11, KDM6B, PLXNB3, MADD, CYP4F12, ZNF394, ASCL3, PPT2, SPAG9, CPT2, ARMCX3, STX12, IFI30,
RPS6KA5, ACD, CHGB, SIN3B, SCGN, PRAMEF12, TECPR2, PAIP2B, ACSBG2, PGAP6, SLC38A12, GCC2, UBXN7, RAB6B, CHST12, MCCC1, RNF5, THEMIS2, COG2, FAM50A, TMEM231, SBDS, EEF1A2, MRNIP, CST2,
TAF1C, MAGEA6, STIM1, MUC13, HINFP, STX7, EFR3B, PACS2, HAL, SSPN, MAGEH1, TBC1D8B, INHBC, NSFL1C, FXYD7, CLCN7, VAMP3, ABCD3, P4HB, TRIM24, OTUB2, PHF7, MKS1, CEBPE, CTIF,
TBPL1, FUCA1, ATP6V1E1, LRRN3, ZBTB5, HUNK, MEP1B, CST4, DLX4, FCHO1, TFRC, GPATCH8, CD83, PRAMEF13, TPST2, AKR7A3, TESMIN, DSTN, ARAP1, PRX, CYB5B, AHCYL1, KIF17, TUSC2, PTP4A3,
SARAF, GAL3ST4, ROM1, CCN3, MMP24OS, DDX19A, DLGAP4, DYNC2I1, PINK1, SEMA4F, CYFIP2, PRELP, BGN, PMM1, CLDN9, IFT52, RENBP, PIERCE1, COL21A1, MAF, G6PC2, IFT56, ACTL8, NAIP, EDIL3,
ICAM5, RND1, BAG6, IFT88, WDR7, PLPP6, PLEKHO2, DAGLA, WFDC1, GLRX, RGN, TENT5A, AP5Z1, NEK11, BNIP3, HYOU1, TUT1, KCND1, DNAJC12, DGKD, ZSCAN32, PRKAR2B, MOGAT3, TMEM74B, ABCA1,
TBX3, MNX1, ABCA2, NEO1, DENND5B, ARID5B, CCDC69, LSP1, JAM3, GCAT, SNAP25, RIOK3, SPATA6, AGER, UNC13A, PHF1, ATOSB, RFPL3, CNTN2, SNX15, RGS16, KAZN, CST5, CDC37, SIRT2,
KHDC4, ZFAND3, RELB, TCF7, MANBA, GLI1, FRAT1, ATP7B, ABCC10, TNRC6B, DNAL4, IQCC, TOX4, ARID5A, CETN2, KANK3, RB1CC1, ETV5, MMUT, MAN2B2, TMEM184B, CREB3L2, KIDINS220, BTG1, CYP11B1,
NLRP2, EXTL2, CD101, GLT8D2, ARPIN-AP3S2, AP3M2, SBF1, ERI3, KATNIP, NFIL3, TLN2, ADAMTS5, ZPBP, SYF2, ZDHHC14, ULBP2, NPC1L1, DNAI4, MYL10, ZKSCAN5, NCOA1, SNN, PRKACG, HBP1, CLCN6,
SLC7A10, SMARCA1, TSPYL2, MCOLN3, MFF, CTF1, VSIG2, PSMD4, LMF1, CEND1, YPEL1, COL9A1, ZBTB40, LILRB5, PCMT1, RAB26, ELOVL5, COL5A1, DNAI1, VPS16, CDIPT, EZR, ACOT7, ZNF280A, SLC28A1,
VASH1, GPATCH2L, DKK3, INO80D, FDFT1, SLC31A2, DNAJC4, RGL2, NFRKB, LHPP, ACADS, GALNT6, BSCL2, RNFT2, ENPP4, CCDC57, ST8SIA4, MARCKSL1, KIFAP3, TTBK2, KIT, COPG1, RND2, CNRIP1, CTAG2,
CRELD1, LMCD1, AGFG2, NTM, TPPP, TMPRSS5, CUEDC1, ZMAT5, MARCHF3, SNAPC2, ARVCF, MMD, WARS1, ANKHD1, GRK5, HERPUD1, GJB1, TSC1, SLC12A7, USP8, SUSD4, CRISP2, BAHD1, SIRT4, NR4A1,
FAT1, INS, CIRSR, CCNE1, ADAT1, ATP6AP2, PMS2, EPB41L2, ZBTB48, DDTL, SULF1, CTDP1, BMP3, BBS4, CA8, DZIP3, ENGASE, ATG13, ITIH4, SERINC1, DOK1, GUSB, VCY1B, DNALI1, TUBG2,
DENND5A, ANAPC2, NGB, MFN1, NEDD9, FTO, DYRK1B, CA6, H2BC5, ARFGAP3, TBXA2R, SOX4, CRISPLD2, FUZ, NFKB2, ZNF250, NDRG3, HSFX2, PHKA2, EXTL1, HSPBAP1, ELL3, CDKN2D, DDX19B, RASL11B,
CD55, GPR162, RASA4, OGDHL, SLC12A2, KRT86, LY9, MBD1, UCMA, ZNF281, SYNGR1, RAB31, CRX, EGLN3, EPHB1, EGFL7, DRC9, PRSS53, TMEM35A, DUSP10, SLC2A11, MRC2, CACTIN, UFD1, RNF103,
MRAS, ZC2HC1C, HIPK1, PLA2G2D, SYT12, SCN1B, NOS1AP, DNAH2, FECH, VWA5A, MPC1, ALAD, CANT1, AKTIP, CYTH4, MARK4, CFAP45, FKBP1B, TLR5, PCMTD2, HTATSF1, GRM6, SEPTIN6, PCK2, LRRC36,
PDHA2, FYB1, GARRE1, DMXL2, DHX57, NPTXR, MC1R, IRGQ, PIP5K1C, MXRA7, STK38L, DNMT3A, KIF16B, SLC7A7, MAPK8IP1, PPP6R2, NUDT2, COX7A1, SMARCD3, CLCN2, MSX1, ADARB1, MFGE8, COX7A2L, CHD4,
PPT1, PAFAH2, PXMP2, AGO1, ATP2B1, IRS2, ITPR2, KIF3C, RPS6KC1, PKD1, ADARB2, TMEM127, FARP2, ACOT13, CYP11A1, N4BP3, KRT12, WLS, SLC36A1, SALL2, ASIC4, SENP5, NTS, OR10H3, PPP6R1

Decreased expression (1000):
DDIT4, CCNA2, SLC35F2, KRT14, KIF4A, CDC20, KIF20A, UBE2C, CCNB2, ADI1, MYC, DERA, KIF11, ZWINT, CDK1, FOXM1, PCBD1, TTK, PLK1, ASPM, ELOVL6, SUV39H1, STAP2, MAD2L1, DSG2,
DLGAP5, TOP2A, BASP1, BIRC5, SQOR, HSPB1, PGM1, HMGB2, S100A8, SPAG7, KEAP1, HMMR, DEPDC1, POLE2, CDC25B, AURKA, AURKB, CDCA3, TMEM109, SPC25, DCTD, BLCAP, MSRA, KIF14, INPP1,
ATF5, C1QBP, SMAGP, HJURP, MGST2, CDK4, FXN, TXNDC9, TCERG1, SORBS3, CENPA, LPGAT1, MICALL1, CEP55, MCM3, MYBL2, PSMC6, FBXO5, DNAJC9, PSMB6, ANP32B, NDC80, STMN1, CKS1B, NUSAP1,
HOXA10, FHL2, SYNE2, PSMB8, TACC3, PSMA3, PRC1, H2AZ1, DEK, SYPL1, RACGAP1, TIMM9, ERCC6L, KIF15, HMGB1, ABCE1, EXOSC8, DHRS7, BID, MRPL58, ACOT9, NIT2, PBK, CDCA8, FIRRM,
MRPS16, NSMAF, KIF18B, NEIL3, MLLT11, RAD23B, POLA2, NCAPH, INPP4B, PCLAF, ASCC3, MZT2B, NUP85, CLN6, TM9SF3, CASP3, XPO1, CCNB1, UQCR10, LBR, NMI, LMNB1, MRPL15, PGAM4, KIF23,
ITGAE, SLC39A1, SESN1, CDC45, GSTO1, MAK16, ARHGDIB, MSN, SNRPE, NFKBIA, TRIP13, PHF2, CHEK2, PIMREG, TPX2, MORC3, CKS2, MKI67, PYGL, SNRPG, HOXA10-HOXA9, TUBB6, GAR1, IRAK1, YEATS4,
CTPS2, HMGN2, NRIP1, EFHD2, HOXA5, SCRN1, TNIP1, PRPF38B, MRPL12, TP53, FGFBP1, HSPA8, TLCD3A, TRMT5, PCNA, RCN1, HSPD1, TSPAN4, PMF1-BGLAP, TROAP, MRPL3, HNRNPM, CDKN3, CTSL, SHCBP1,
SPINK5, ECT2, GINS1, FANCI, NAT10, PSMA4, RRM2, BORA, CDCA4, MRPS7, TK1, NME1, MCRS1, ADH5, PSMD14, NDUFB2, PPP1R14B, NOP16, HERC6, VBP1, ANXA1, VANGL1, TEX10, STAG2, PPRC1,
YKT6, PUF60, COA3, CTDNEP1, KRT5, STAT6, MRPL23, PSMG1, HNRNPAB, ANAPC1, FASN, NETO2, CCT4, CHEK1, RAB25, SMC4, DTYMK, MAPK13, TIMM13, PSRC1, CENPU, GNL3, DCK, MRPL24, RBX1,
IL1A, VRK1, PPP4R1, PTTG1, PFN1, NFKB1, CDKN1B, SLC35D2, REEP5, AIMP2, DBF4, JADE2, AIMP1, TSEN2, ANXA7, PLK4, ZNF274, MANEA, MCM9, CNIH4, BARD1, CKAP2, DCPS, HNRNPA2B1, ADGRA3,
SREK1, SRSF2, NEK2, HDAC2, BANF1, WDR12, ISOC1, MMP14, IVL, SPRY2, NCAPG, CRTAP, CEBPD, FOSL1, HSPE1, GALNT14, RAD51AP1, NUDT15, GINS2, CDC25C, PLP2, PUS1, PAGR1, IARS1, ERH,
PTPN20, MPZL2, PTPN9, PPP1R8, FJX1, NOL8, TIPIN, SKA1, TEAD4, DUT, FPGS, HMGA2, ACOD1, WDR74, FEN1, LSM6, TP53I3, RAN, GTSE1, ANP32E, SUCLG2, MCM5, SPDL1, IGFBP7, PLOD3,
NUP54, MBNL1, CAB39, CSTF3, DDX39A, CRYBG1, STX17, NDUFA9, SNRPA, WDR82, MPDU1, PDLIM2, SRSF3, KIF18A, H2AX, NPM3, ALDH3A1, NOC3L, NCKAP1, ADGRE5, PROCR, SLC25A13, TMPO, IFRD2, PRDX4,
NUCKS1, PARPBP, ARHGAP11A, HMGN1, PUM3, TIMCC, EIF5, MAP4K4, CLPX, IRF2, ELP5, GTPBP6, GADD45GIP1, KANK1, VDAC1, PTGES3, FERMT1, CCDC86, TWF1, FABP5, USP1, CD320, HMGCS1, TMEM11, WDR43,
SIAH2, TRIP6, TSKU, ERAP2, HINT1, LSM5, OIP5, GMFB, CENPM, SYNCRIP, HEATR3, PDSS1, HNRNPA3, RBMX, UBE2E1, TMX1, ASF1B, PHF11, NCAPG2, IMP4, GJB5, TSPAN6, SENP6, CAPN2, YARS2,
NOL11, USP3, ARHGEF5, NUDT1, SNRPF, CENPN, HDGFL3, IGFBP6, URGCP, PRPF19, IRX4, PALB2, TMSB4X, MZT2A, TRIM22, COL17A1, FIS1, MCM10, C2CD5, ZNF282, SRMS, TOP2B, RPL36AL, TACC2, DTL,
ENOPH1, CENPF, REEP4, SELENOT, CCT3, TMEM33, MYO5C, BCAP29, RPN1, SP3, PRMT1, FLOT2, APOBEC3A_B, REV1, IDE, UFC1, RCC1, RNPEP, HNRNPH3, PPARG, METTL4, PFAS, ECPAS, BMAL2, GPN1,
ZMYND11, C1GALT1C1, RBM14-RBM4, DNM1L, MGMT, CCDC59, PTPN3, HNRNPK, MTHFD1, GCFC2, NSD2, CSK, BAZ1A, CCT7, FASTKD1, RFX7, LRP10, PPP2R1A, GPR87, SINHCAF, OXCT1, GFUS, LSM7, PLSCR1, PMM2,
VOPP1, EMG1, LRRC41, GGCT, PSMA1, SOAT2, BRIX1, UGGT1, BCHE, EIF4E, RMI1, TFDP1, HNRNPDL, MRPS2, MATR3, NME2, FAM216A, PAICS, MMADHC, TMEM243, ATIC, CDK2AP1, POLK, SERPINH1, KRT6A,
SRSF7, TAF15, EIF6, RBM10, TIMM23, SMPD4, FADD, SMNDC1, BAZ2B, CRCT1, SMYD2, POMK, RYR1, APIP, NNT, MAGOHB, UBXN8, CTPS1, METTL9, LRFN4, HMGN4, MARCHF7, RANGRF, PPP2R2A, DNAJC5,
MRTO4, MCMBP, UBE2D3, EMC6, COQ2, GTF2H5, RAB33B, CCNC, AVEN, ACOT2, DCAF17, MCM7, IFITM3, MRPL11, SEPTIN9, S100A11, RAB27B, DDB2, RBL1, ARPP19, METTL1, NHP2, RAB27A, S100A2, LRIG1,
ZWILCH, AKAP8, TDP1, PHACTR2, EOGT, BUB1, YAF2, PPP3CC, MELK, CENPI, PKP3, SNUPN, TMEM267, NOP14, RPP30, CDC123, ZNF33B, HOXA7, VRK2, PON2, SEPHS1, SPTLC1, TNKS2, LIPT1, SLC2A4RG,
TRA2B, SNX5, DUSP11, LTBR, NUP37, NPR2, MRPS35, LSM3, ARMCX5, MAT2B, LANCL2, LOC102724594, CMPK1, ALG5, TGFBR2, PMS1, PARP2, PIR, FZD6, HOXB9, BAG3, CSE1L, DKC1, ESRP2, MRPL19,
COL4A6, DAZAP1, ZCCHC10, DPP3, NME4, RAD51, COTL1, CYREN, KATNBL1, SPCS3, ZNF146, FAM111A, ITPA, INAVA, GLOD4, COMMD3-BMI1, PRCC, TIMM8B, MTPAP, AHSA1, UCK2, DNMT1, NAA15, RFC3, ASAP2,
THOC7, WSB2, MYH6, ZBTB38, TMEM126B, CNBP, PRMT5, CYP7A1, POLR3D, RAB38, CCT8, UPP1, POLR3E, MRPL35, ANP32A, GART, NOP2, MRPL9, CCT6A, POGK, CDK7, CNPY2, TNNI2, CAPN15, PTER,
TMED1, LARP4, MCTS1, DARS1, MCM6, NT5E, GMPPB, SSNA1, SLTM, MSMO1, PLS1, MTX2, LYPLA1, RAI1, NDUFAF4, ARPC3, UCHL5, PSMB5, CTCF, TARBP2, GEMIN2, SLC25A2, COX6A2, TSPO, ANXA3,
MDFIC, GINS3, ZNF207, SPPL2A, AK6, BNC1, SFRP1, IFI16, PMEPA1, HADH, TLR3, RBM39, HMBS, LAD1, ELAC2, LAMC1, HLA-DRB3, KCTD9, BCS1L, MYH2, LAMB1, SMAD3, DHFR, TRMT11, GRWD1,
GNA15, SLK, STYK1, DCLRE1A, SLURP1, CMTM6, S100A10, CDK6, KRT13, UTP20, MED28, AMMECR1, XPO4, ADORA2B, SMC5, PHB2, RGS20, CDT1, ENTR1, LOC128966597, GTPBP8, NDUFC1, GDI2, TNIP2, ANKRD2,
NELFB, CBR3, SPRR1B, ERLIN1, CNOT9, LOC128966622, MED22, NLE1, TJP2, ELOVL1, ST20-MTHFS, HDDC2, DEAF1, ARHGDIA, CNIH1, TMSB15C, TMOD3, IBTK, KIFC1, ARL6IP5, CASD1, ST6GALNAC2, SPAG5, RBPMS, OTUD4,
KRT15, SET, SPRR1A, KMT5B, COL4A5, TRMT112, SLC1A3, LOC124905557, INPP5E, ZZZ3, HOXA11, GBE1, WDR77, XPO7, CBX3, ATAD2B, TBC1D2, DDX47, DNA2, USP7, PTMA, TGM1, IL1RN, MTG1, KAT5,
TSPAN14, KLK10, FBXO7, WTAP, FBXO17, ERAL1, DPH2, CAPZA1, PCNT, REV3L, GTF3C3, FKBP10, ZKSCAN2, G3BP1, SPRR3, COX10, SLC27A2, RAB35, PUS7, SERPINB2, MOGAT1, RPL35, GUF1, CTDSP1, SLC25A24,
CTSC, FNBP4, PRKX, DDX50, MYH7, GGH, GPSM2, CASC3, DNAJC2, SSB, AP2B1, CSRP3, SLIRP, TNPO1, CENPE, ZFAND1, MRPL46, RXYLT1, CRYZ, CCT5, BCLAF1, TFAM, ARFGAP2, SUB1, CAND1,
COPS7A, MTHFD2L, PCF11, CCNF, GSAP, PPA2, COL4A2, HRAS, SNRPA1, YTHDF2, BRCA1, ACTR10, SRPRB, ATP5MC3, SH3TC1, HNRNPF, UQCRFS1, ICE2, ARPC1B, CNDP2, SULT1E1, TCEAL4, ST14, AP5M1, SEC61B,
SMPX, DDX28, UBA3, YME1L1, CLIP1, LSM2, IL4R, TRDN, PA2G4, NEDD4, KRT6B, PLAC8, SNRPD2, CUL4A, GTF3A, WDHD1, HAUS4, ARTN, PSMA2, TUBA1B, PTBP1, LDHB, MAPK6, ARL6IP1, IPO7,
PUS7L, INTS14, NEK3, HSP90AA1, NUP42, PDCD10, TOMM6, IFIT5, CRNN, KPNA2, CCDC88C, NOP10, PSMD8, PLXNA2, RPS9, ITGB5, SRRD, KCNK1, RAB3GAP1, FABP4, TWF2, MMRN1, SUMF2, NAV3, EVPL,
TRAF1, FBXL4, FKBP11, HACD1, GPD2, XIAP, PSMG2, ERO1A, B4GAT1, GLMN, PDS5A, CHD9, RPP25, ENG, MCUB, PLBD1, SRC, PHC2, MIS18A, THG1L, ERI2, MAIP1, UXT, NDUFA13, HNRNPD,
HPS6, APPL1, PDGFA, MTIF2, GNG10, GABPB1, MLST8, PRL, FKBP3, IFNGR2, PDIA5, RABEPK, NPM1, GALP, SEC61G, AKR1D1, FASTKD2, HLA-DRB4, PGLS, ATXN7L1, ITGB6, MAPK1IP1L, PTS, SH2D4A, KLK5,
NR2F6, DSC3, TASOR, ZFX, BUB3, MTDH, HMGB3, MOGAT2, MYL2, GALNT11, SOX15, CLCA2, RCC1L, TTC19, NOAZFP, CALML5, POLD3, PLSCR3, TRMO, AQP3, MYDGF, SNRPB, DYNC1I2, SPCS2, ELOF1,
TMED5, REXO2, INTS7, RRAS2, TMED3, RHCG, PHOSPHO2-KLHL23, MAP3K6, RRP7A, TIMELESS, CTAGE8, RWDD2B, TUBA1C, PCBP1, NUP133, SLC3A2, MYL1, GEMIN4, SPRR2B, NIP7, PRRG4, TMPRSS11E, SRP9, NUP62, REXO4,
AGPAT3, KLK11, RIOX1, PUDP, MOB4, URM1, UTP25, EIF4A1, RAB11A, DDX56, MYL11, ZC3H4, EHHADH, TMPRSS4, PLS3, TNIP3, GSTT1, ARGLU1, FBXO28, AUNIP, WDR18, DLK2, EHF, FAM13A, TRIM28

Gene set: CRCGN016_MCF10A.TP53.M_24H:K08
trichostatin-a 3.33 um perturbation at 24 h in MCF10A.TP53.M (Carcinogenome)
